Set: cefepime-3581
Species: Homo sapiens
Database: Harmonizome dataset CMAP Signatures of Differentially Expressed Genes for Small Molecules
Set type: small molecule perturbation
Association: gene-small molecule associations by differential expression of gene following small molecule perturbation
Measurement: gene expression by microarray

Increased expression (100):
ACOX2, ACSBG2, AKT3, ALDH1L1, ALS2CL, ARHGEF1, B9D2, BGN, BRF1, C11orf16, C2, CACTIN, CALML3, CASP8, CD4, CDC42BPA, CDHR2, CFTR, CYP4F11, DCAF8, DOK4, EHBP1L1, EPHB2, ETNK2, FARP1,
FBXO31, FZR1, GALNT12, GFOD2, GNG7, GPR153, GPR37, H6PD, HEG1, HIPK2, HIPK3, HMGA1, HNF4A, HOMER3, ICOSLG, IFT54, IGL, JADE2, L3MBTL1, LMF2, LOC399491, LRRC15, LRRC37A3, LYL1, MAPK11,
MDM2, MGAT3, MMP25, MPZ, MVD, MYT1, NDRG2, NKX3-2, NOX1, NR6A1, NRL, NUDT18, NUP188, OCLM, PDE3B, PDZD2, PDZRN4, PI4K2A, PITX1, POFUT1, RCAN3, RFTN1, RNF19B, S100A8, SASH3,
SBNO1, SCN1B, SDHB, SERPINF2, SHFL, SLIT2, SP100, STK11, SUGP1, SYNJ2, TAFAZZIN, TIMP3, TLK1, TMEM8B, TOP3A, TRIL, TSPAN32, TTC38, TUBA4B, UBQLN4, VPS13B, WDR55, WTAP, ZNF639, ZNF79

Decreased expression (97):
ABI3BP, ACSL4, ACTG2, APOLD1, ARL15, ARPIN, ARRB1, ATP6V0A4, BCL9, C1orf105, C6orf47, CACNA1H, CD82, CDK3, CFAP45, CGA, CLGN, CRADD, CTAGE9, CTDP1, DAPP1, DGAT1, DNMT3A, EMID1, ERMAP,
EXO5, F2R, FGF23, GABRB2, GAS2, GPC3, GTF3C5, H2AC14, H3C2, HERC3, HOXC8, HOXD11, IFT140, INPP1, IPO8, ITGA3, KCNN2, KLK5, KRT24, LIN7A, LMO2, LOC202181, LRRC20, LYPD1, MAGEA6,
MAP3K1, MDM4, MEFV, MYO1E, NLGN1, NOCT, NOS1AP, NR2F1, NRTN, OTUB2, PADI1, PCDHB8, PIM2, POLL, PPFIA3, PRRG2, PTDSS2, RAB3D, RFPL1S, ROM1, RSPH14, SCARA3, SCD5, SCML2, SHROOM2,
SLC16A10, SLC25A21, SLC47A1, SMR3A, SPINK5, STAG3L1, SULT4A1, SUZ12P1, TMEM209, TNFRSF11A, TPRA1, TRAF2, TRNAU1AP, TTC4, TUT1, USB1, VASH1, ZBTB44, ZNF10, ZNF324, ZNF34, ZNF423
